Organism: Homo sapiens
Source: DSigDB
Evidence: expression signature from Connectivity Map microarrays

Down in HL60 cells (1):
- LINC00273 (long independently transcribed non-coding RNA 273)

Up in HL60 cells (9):
ANXA2, FBXO21, GPR65, IFI16, KCTD12, LY96, OSBPL11, RBM47, VCAN

Up in MCF7 cells (4):
GNE IMPA1 OVOL2 ZEB1

Up in PC3 cells (1):
- OVOL2 (ovo like zinc finger 2)

Compound: tranylcypromine
